# BRD-A25687296_EMETINE_HCC515_24.0_h_10.0_um

Organism: Homo sapiens
Source: Harmonizome dataset LINCS L1000 CMAP Signatures of Differentially Expressed Genes for Small Molecules
Set type: small molecule perturbation
Association: gene-small molecule associations by differential expression of gene following small molecule perturbation
Measurement: gene expression by L1000 assay

Increased expression (158):
1060P11.3, ABAT, ADM, AKAP8L, AOPEP, ARID4B, ASPN, ATF3, ATF6, ATP6V1D, AZGP1, BHLHE41, BIRC3, BMP7, BTG2, BTG3, CCN1, CCN2, CDC42EP3, CHMP4A, CLK4, CNOT4, COL11A1, CRISPLD2, CXCL8,
CYLD, CYP1A1, DAPK3, DDB2, DDIT3, DMTF1, DMXL2, DNAJB2, DPYSL3, DUSP8, EFNA1, EGFR, EGR1, EHD1, EIF2B2, ETS1, FBXL12, FOS, FOSB, FOSL1, FOSL2, GADD45A, GADD45B, GNAS, GREM1,
H1-0, H1-2, H2AC6, H2AC8, H2BC21, H2BC5, H2BC6, H2BC8, H3C10, H4C8, HBP1, HSPBAP1, ICAM1, IFRD1, IKBKE, ILK, ISG20, JMJD1C, JMJD6, JUN, KAT5, KDM3A, KDM5B, KHDRBS1, KLF6,
KMO, KRT15, KYNU, LGALS8, LMO3, LOC81691, LPXN, LYST, MAFF, MCCC1, MCL1, MIR22HG, NCAM1, NEAT1, NEDD4L, NFKB2, NFKBIA, NFKBIB, NFKBIE, NINJ1, NR1D2, NR4A1, NR4A3, NXF1, PAN2,
PARP8, PDGFC, PER1, PIK3IP1, PILRB, POLI, POLR3C, PPFIBP2, PPP1R15A, PRSS21, PSPC1, PTBP2, QKI, RAD9A, RAP1GAP, RBKS, REL, RELB, RGCC, RGS5, RIOK3, RIT1, RLF, RNF114, RRAGD,
RSRC2, SAT1, SCG5, SCYL3, SDC4, SERPINB2, SFRP4, SIK3, SLC2A6, SLC31A2, SNAPC1, SPAG9, SVIL, SWAP70, TBC1D15, TG, TIPARP, TKTL1, TNFRSF12A, TNIK, TRMT13, TUFT1, UAP1L1, USP15, WASHC4,
WBP4, YTHDC1, ZBTB43, ZC3H12A, ZFP36, ZNF274, ZNF451, ZNF804A

Decreased expression (202):
C1QA, AKR1C3, CTSL, CD163, RCN2, GPD1L, IFITM1, TSPAN3, FABP5, MAT2A, HELLS, JADE2, SCGB2A1, DUSP4, XPOT, TPD52L1, DAG1, FASN, MYH10, RAB40B, HADH, APOL1, MCM6, CA12, PAICS,
GNPTAB, MTHFD2, TMX1, CEMIP2, MCM5, PIK3C2B, DCK, MCAM, COL4A2, PI3, CRIM1, PLBD1, BIN1, TUBB, GINS2, SKP2, CD200, PDIA6, NPDC1, GNG10, MPZL1, NNMT, HPGD, IGLL1, B3GNT1,
UGCG, NUP43, B4GALT5, SFN, SEPTIN11, TLE1, IRAK1, NUP210, GPI, COL4A1, SNX10, NPY1R, C1QB, ARL4C, PTDSS1, EIF4EBP1, DPYSL2, TNFRSF1A, NR2F2, TPBG, SELENOP, SLC26A2, TLCD3A, EIF1AX, MYBL2,
LBR, TBL1XR1, BLTP2, HSPD1, GLO1, PLAT, CD14, CKLF, SPCS3, GINS1, LYPLA1, PCLAF, VANGL1, TMEM109, SLC39A8, FSTL1, RAB15, RARRES1, HSPB8, HNRNPAB, IDO1, AKR1C1, AMIGO2, SLC39A6, LAPTM5,
NCK2, TIMELESS, HSPA1A, IGFBP7, SLC16A1, MCM3, ALDH5A1, PXDN, LIPA, TSPAN13, CYBA, ACTR2, MAP2K6, SERPINE2, DCTPP1, PROM1, NR2F6, PGM1, TXN, VDAC1, HMGB3, CBR1, NQO2, ITGA4, KCTD12,
CD99, TMPO, UNG, SCD, AKT1, GRSF1, PDIA4, KAZN, SEMA3F, LOC100505650, SPON1, DDIT4, LBH, SUMO3, S100A8, TMEM97, MYC, RCN1, RNASET2, LRP8, CCND3, LAPTM4B, SEL1L3, CALU, IDH1,
PTP4A2, UBL4A, DKK1, RRM2, ABHD2, TBC1D16, TRIB2, MYD88, TRIP13, TMEM14A, ALDH1A1, PGAM1, IFITM2, SSR1, SEMA3C, P4HB, RNASE1, MYCBP, LY6E, KANK2, CASK, AKR1C2, SPP1, CPNE3, IMPA2,
NIT2, CTBP1, PSAT1, PCNA, MLEC, TYMS, FCGBP, LAMC1, TBC1D4, CELSR2, SLC46A3, CPOX, NDRG2, ICMT, CHI3L1, LPCAT1, RPA1, FAM3C, PTGIS, POLE2, PRDX4, STARD7, FGFR3, ECI2, SLC6A14,
HSPA8, H2AX
